# Tumor promoting and suppressing genes in CAL-27

Organism: Homo sapiens
Source: BioGRID ORCS
Library: CRISPRn targeted library of gene enriched in cSCC tumor subpopulations (Khavari, 2020) (CRISPRn, knockout, Cas9)
Format: in vivo, positive and negative selection
Genes scored: 327
Analysis: STARS
Hit criterion: Score.3 (FDR) < 0.05
Study: Ji AL (2020), PMID 32579974

Hits (25):
- DUT (deoxyuridine triphosphatase): STARS Score 9.73
- PFN1 (profilin 1): STARS Score 7.69
- SMC4 (structural maintenance of chromosomes 4): STARS Score 6.14
- FERMT1 (FERM domain containing kindlin 1): STARS Score 5.11
- DNMT1 (DNA methyltransferase 1): STARS Score 4.69
- ITGB1 (integrin subunit beta 1): STARS Score 4.66
- MCM7 (minichromosome maintenance complex component 7): STARS Score 4.53
- GINS2 (GINS complex subunit 2): STARS Score 4.47
- TUBB (tubulin beta class I): STARS Score 4.03
- PKM (pyruvate kinase M1/2): STARS Score 3.95
- CFL1 (cofilin 1): STARS Score 3.87
- PCNA (proliferating cell nuclear antigen): STARS Score 3.82
- HSP90B1 (heat shock protein 90 beta family member 1): STARS Score 3.76
- HSPA5 (heat shock protein family A (Hsp70) member 5): STARS Score 3.74
- FOSL1 (FOS like 1, AP-1 transcription factor subunit): STARS Score 3.61
- RACK1 (receptor for activated C kinase 1): STARS Score 3.6
- POLR2A (RNA polymerase II subunit A): STARS Score 3.52
- MCM5 (minichromosome maintenance complex component 5): STARS Score 3.46
- EGFR (epidermal growth factor receptor): STARS Score 3.46
- YBX1 (Y-box binding protein 1): STARS Score 3.43
- BRCA1 (BRCA1 DNA repair associated): STARS Score 3.33
- IRX3 (iroquois homeobox 3): STARS Score 3.32
- BTF3 (basic transcription factor 3): STARS Score 3.29
- NOTCH3 (notch receptor 3): STARS Score 3.27
- SLC2A1 (solute carrier family 2 member 1): STARS Score 3.24

Cells: CAL-27 (Tongue Cancer Cell Line)
Setup: Implantation to Mouse Model, 2 Months
Phenotype: tumorigenicity
